Gene set: Tazarotene_HS-578T
Species: Homo sapiens
Database: Harmonizome dataset Tahoe Therapeutics Tahoe 100M Perturbation Atlas
Description: Tazarotene perturbation in HS-578T cell line (Tahoe Therapeutics)
Set type: drug perturbation
Association: gene-drug perturbation associations by differential expression of gene following drug perturbation
Measurement: gene expression by RNA-seq

Increased expression (100):
IGFBP3, SERPINE1, P4HB, AKAP12, NRIP1, FTH1, FLNC, HMGA1, PDLIM5, RBPMS, ITCH, EGR1, PCBP1, ADAM19, CLSTN2, ICAM1, CHD1, KAZN, PLOD1, CFB, BHLHE40, RPS6KA3, CADM1, FAM20C, CYP26B1,
AMPD3, ITPR3, RASA2, MSI2, BCL3, TMEM39A, PTGS2, ARF1, CEP95, NRP2, ARHGAP35, GANAB, DHRS3, LGALS3BP, PTGIS, ANP32E, RAI14, FNIP1, RAB5B, ARIH1, TIMP3, LENG8, SREK1, GPC6, KIAA1755,
P3H2, RARB, URI1, OSBPL9, TOM1, FKBP10, USP37, RNF185, NR1D1, CRKL, SREBF2, SULF1, PLXNB2, DCAF10, PLAT, HMBOX1, CDK13, GTPBP2, RNF169, ZNF33B, PTPRH, DOT1L, EPRS1, SYNJ1, RAB7A,
SCARA3, POU2F1, CRY1, MAFG, TRAPPC8, MXRA7, GIGYF2, SLC25A6, TRIB2, SLC25A42, STAC, DCTN1, FASN, TOX, PIK3C2A, VTI1A, SPOCD1, CSNK1G1, PLBD2, MYC, TSC22D2, CREB3L2, SLC6A4, GJD3, IL1B

Decreased expression (100):
- GAPDH (glyceraldehyde-3-phosphate dehydrogenase)
- MT2A (metallothionein 2A)
- COL1A1 (collagen type I alpha 1 chain)
- FN1 (fibronectin 1)
- VIM (vimentin)
- CD44 (CD44 molecule (IN blood group))
- SPARC (secreted protein acidic and cysteine rich)
- HSP90B1 (heat shock protein 90 beta family member 1)
- COL6A3 (collagen type VI alpha 3 chain)
- PLOD2 (procollagen-lysine,2-oxoglutarate 5-dioxygenase 2)
- COL1A2 (collagen type I alpha 2 chain)
- HSPA5 (heat shock protein family A (Hsp70) member 5)
- PABPC1 (poly(A) binding protein cytoplasmic 1)
- ITGA2 (integrin subunit alpha 2)
- ALCAM (activated leukocyte cell adhesion molecule)
- ASPH (aspartate beta-hydroxylase)
- TGFBI (transforming growth factor beta induced)
- TRIO (trio Rho guanine nucleotide exchange factor)
- TPM4 (tropomyosin 4)
- VEGFA (vascular endothelial growth factor A)
- EXT1 (exostosin glycosyltransferase 1)
- CALR (calreticulin)
- ITGB1 (integrin subunit beta 1)
- MYH9 (myosin heavy chain 9)
- FNDC3B (fibronectin type III domain containing 3B)
- IER3 (immediate early response 3)
- CDH13 (cadherin 13)
- LOXL2 (lysyl oxidase like 2)
- B2M (beta-2-microglobulin)
- STC1 (stanniocalcin 1)
- LTBP1 (latent transforming growth factor beta binding protein 1)
- CANX (calnexin)
- STAT1 (signal transducer and activator of transcription 1)
- TMSB10 (thymosin beta 10)
- ENO1 (enolase 1)
- CXCL8 (C-X-C motif chemokine ligand 8)
- PTMA (prothymosin alpha)
- WWTR1 (WW domain containing transcription regulator 1)
- GBE1 (1,4-alpha-glucan branching enzyme 1)
- TM4SF1 (transmembrane 4 L six family member 1)
- PARP14 (poly(ADP-ribose) polymerase family member 14)
- RPS8 (ribosomal protein S8)
- AHNAK (AHNAK nucleoprotein)
- FTL (ferritin light chain)
- ERRFI1 (ERBB receptor feedback inhibitor 1)
- CALU (calumenin)
- NR3C1 (nuclear receptor subfamily 3 group C member 1)
- IL6ST (interleukin 6 cytokine family signal transducer)
- POSTN (periostin)
- PKM (pyruvate kinase M1/2)
- FBN1 (fibrillin 1)
- MAP1B (microtubule associated protein 1B)
- HMGA2 (high mobility group AT-hook 2)
- IGFBP7 (insulin like growth factor binding protein 7)
- PDE10A (phosphodiesterase 10A)
- UBC (ubiquitin C)
- NDRG1 (N-myc downstream regulated 1)
- LDHA (lactate dehydrogenase A)
- INHBA (inhibin subunit beta A)
- HNRNPA2B1 (heterogeneous nuclear ribonucleoprotein A2/B1)
- SLC39A14 (solute carrier family 39 member 14)
- YWHAZ (tyrosine 3-monooxygenase/tryptophan 5-monooxygenase activation protein zeta)
- ECE1 (endothelin converting enzyme 1)
- NPM1 (nucleophosmin 1)
- RPS2 (ribosomal protein S2)
- LIMS1 (LIM zinc finger domain containing 1)
- NAMPT (nicotinamide phosphoribosyltransferase)
- KCNMA1 (potassium calcium-activated channel subfamily M alpha 1)
- MARCKS (myristoylated alanine rich protein kinase C substrate)
- LAMC1 (laminin subunit gamma 1)
- MT1X (metallothionein 1X)
- PSD3 (pleckstrin and Sec7 domain containing 3)
- TMSB4X (thymosin beta 4 X-linked)
- PGK1 (phosphoglycerate kinase 1)
- RPS6 (ribosomal protein S6)
- RPL8 (ribosomal protein L8)
- HSP90AB1 (heat shock protein 90 alpha family class B member 1)
- DST (dystonin)
- UBR5 (ubiquitin protein ligase E3 component n-recognin 5)
- PTK2 (protein tyrosine kinase 2)
- S100A9 (S100 calcium binding protein A9)
- TNIP1 (TNFAIP3 interacting protein 1)
- BNIP3L (BCL2 interacting protein 3 like)
- P4HA1 (prolyl 4-hydroxylase subunit alpha 1)
- NKAIN3 (sodium/potassium transporting ATPase interacting 3)
- NAV1 (neuron navigator 1)
- IFI6 (interferon alpha inducible protein 6)
- COL5A1 (collagen type V alpha 1 chain)
- CALD1 (caldesmon 1)
- SDC2 (syndecan 2)
- CLIC4 (CLIC family member 4)
- RPL19 (ribosomal protein L19)
- S100A10 (S100 calcium binding protein A10)
- GLIS3 (GLIS family zinc finger 3)
- ELL2 (elongation factor for RNA polymerase II 2)
- KMT2E (lysine methyltransferase 2E (inactive))
- RPS3 (ribosomal protein S3)
- PDIA6 (protein disulfide isomerase family A member 6)
- DCBLD2 (discoidin, CUB and LCCL domain containing 2)
- TPT1 (tumor protein, translationally-controlled 1)
